# SA-1459002

Organism: Homo sapiens
Source: Enrichr library LINCS L1000 Chem Pert Consensus Sigs
Set type: genes differentially expressed after treatment with a drug or compound
Resource: https://maayanlab.cloud/sigcom-lincs/#/Download

Up-regulated or higher (248):
ABCA8 ACP5 ADH1B ADIRF ADORA2B AEBP1 AKAP12 AKIRIN1 ALDH1A1 ALDH2 ANGPT1 AOC1 AOC3 APOD AQP3 ARMCX1 ARPC3 ASRGL1 ATP1A1 ATP1B3 ATP6V0E2 ATP6V1B2 BEX1 C1S CA4
CALHM2 CCN2 CCNG1 CD1A CD1E CD36 CD3D CD58 CD59 CDKN2A CDO1 CFH CHRDL1 CLCA1 CLEC2B CLIP3 CNN3 COL21A1 COL3A1 COL6A3 COX7A1 COXFA4L2 CP CPM CRK
CST3 CSTA CTSB CTSK CYP1B1 CYTL1 DCN DEPP1 DKK1 DKK3 DLC1 DPYSL2 DRC9 EDN3 EDNRB EFEMP1 EHF EIF3M EMP1 ENPP2 ENTPD6 EPAS1 EPHA3 EPHX1 EPS8
ETHE1 FABP5 FAM107A FAM171A1 FAR2 FBL FBLN1 FBLN5 FCGBP FCGRT FERMT2 FGFR1 FGFR2 FKBP1B FKBP5 FOSB FRZB GABRP GALC GCH1 GEM GGH GLUL GNAI1 GNPTAB
GPM6B GSN HIPK1 HLA-DQA1 HMGA1 HMGB2 HPGD HSD11B1 HSD11B2 HSPA2 IFI16 IFI27 IFT57 IGFBP4 IL10RB IL13RA2 INA INSM1 ITGA5 ITGBL1 ITM2A IVNS1ABP JAM3 KCNJ8 KCNN4
KDSR KLF4 KLF5 KRT15 KRT19 KRT5 LAMA4 LEFTY1 LGMN LGR5 LMO4 LPAR6 LSM5 LTBP2 LUM LXN MAFF MAGT1 MAOA MAP1A MAP2K6 MCOLN1 MECOM MED6 MGP
MKNK1 MMP1 MMP12 MMP9 MNAT1 MOAP1 MOXD1 MSMB MSX1 MT1M MUC2 MUC4 MYO1B NDRG2 NEDD9 NEFH NFATC3 NIP7 NPDC1 NRN1 OPN3 OSR2 OXA1L PALMD PAMR1
PARM1 PCDH9 PCOLCE2 PCYOX1 PDGFRA PENK PHKA1 PIGR PLA2G15 PLA2G2A PLCB1 PLD3 PLPP3 PLTP PNKP PRRX1 PRSS12 PSMC4 PTDSS1 PTGDS PTGER4 PTX3 RARRES1 RBM3 RBMS1
RBMX RBP4 RGCC RGS10 RGS4 RIMS3 RMND1 RNASET2 ROBO1 RRS1 SAMHD1 SCG2 SERPINA3 SERPINE1 SERPINF1 SERPING1 SLC35G2 SLC38A6 SNRPE SPOP SPRY2 SRC SRPX STEAP1 STEAP3
STMN2 SV2A SYT1 TACC1 TAGLN3 TBX2 TFPI TFPI2 TFRC TGFBR2 TGFBR3 TMEM231 TMEM47 TNFSF10 TPPP3 TRPV2 TSPAN6 TSPAN8 TSPYL5 TUBA1A UBE2G2 UCHL1 ZBTB16

Down-regulated or lower (247):
ABAT, ABCC3, ACTA1, ADCY9, ADO, AGRN, ALAS2, ALOX5, AMIGO2, AMPD1, ANXA3, AP1M2, APOBEC3A, ARAP2, AREG, ARPC5L, ARPP19, ATP11B, ATP6V1G1, AZU1, BCAM, BLNK, BRWD1, BST2, CA2,
CACNA1D, CARD10, CD19, CDA, CHST15, CIB1, CKM, CLC, CLTC, COL10A1, COL5A1, CRCT1, CSF3R, CSRP1, CSRP3, CTSV, CUX1, CX3CR1, DENND1A, DGKD, DHRS2, DIPK1A, DMXL2, DNAJA3, DNAJC12,
DNMT1, DYNLT1, ECM1, EFNA1, EIF5A, ELANE, ENO3, ENOPH1, EREG, ETFA, FAM110B, FAM114A1, FAM193A, FBN2, FOXF1, GALNT14, GOLM1, GPC4, GRPEL1, GSTM3, HAUS3, HBB, HBD, HMG20B, HMGB3,
HMGCS2, HOOK2, HOPX, IER2, IFIT2, IKZF1, IL1RN, IQCK, JPT1, JUP, KCNJ15, KCNS3, KCTD14, KLHL41, KLK10, KLK5, KLK6, KLK7, KLRK1, KRAS, KRT16, KRT18, KYNU, LAPTM4B, LEF1,
LIMCH1, LONP1, LOXL2, LPCAT1, LRBA, LUZP1, LYPD1, MAEA, MAFB, MAGEA3, MAGEA6, MARCKSL1, MB, MBOAT2, MED13, MEX3D, MGRN1, MMD, MN1, MTCL1, MXRA5, MYBPC2, MYH2, MYL1, MYL2,
MYO5C, MYO6, NAT1, NDE1, NGRN, NINJ1, NKTR, NNMT, NPTX1, NSD2, NXN, OLFML2A, PAK1, PCCB, PCDH17, PCGF3, PDE4A, PDLIM5, PDZK1, PFKM, PHLDA1, PIEZO2, PIGG, PLK2, PLPP2,
PLS1, PLSCR3, PLXNC1, PMM2, POU2AF1, PPBP, PPIF, PPL, PRDX2, PRPF4, PRSS21, PRTN3, PTCH1, PTPRE, PWWP3A, PXDN, QPCT, RAB20, RAB8A, RABGAP1L, RANBP1, RAP2C, RASGRP1, RBM47, RCBTB1,
REEP1, RNF128, RNF4, ROGDI, RSF1, S100A12, S100A8, SATB2, SC5D, SCAND1, SCNN1A, SCUBE2, SDC1, SDC4, SEC16A, SEL1L3, SH3GL3, SLAMF7, SLBP, SLC16A6, SLC25A15, SLC2A5, SLC38A1, SLC39A6, SLC75A1,
SLCO4A1, SMPX, SORL1, SPRR1A, SPRR1B, SSH3, STK26, SUB1, SYNE2, TACC3, TAF1D, TBC1D9, TCL1A, TGFA, TGM1, TIMM8B, TMPRSS3, TNFAIP6, TNFRSF21, TNIK, TNNC2, TNNI1, TNNI2, TNNT1, TPD52,
TRAPPC3, TREM1, TRIO, TTN, TUBA4A, TXNDC9, UCP2, VAMP1, VAMP8, VCAN, WNT5A, WT1, WWC1, ZBED2, ZBTB18, ZBTB43, ZFAND6, ZNF217, ZNF43, ZNF544, ZNF586, ZNF91
